Organism: Mus musculus (genes given as human orthologs)
Source: ChEA3 benchmark signatures
Content: genes that go down after a single transcription factor is knocked out, knocked down or overexpressed (GEO study)

Genes (268):
ABLIM1, ACTB, ACTG1, ACTR1A, ACTR2, ACTR3, ADD3, AFF3, ARF1, ARF3, ARF6, ARL2BP, ARL5A, ARL6IP1, ARPC5, ASXL1, ATF7IP, ATIC, ATP1A1, ATP1B3, ATP5F1B, ATP5F1C, ATP6V0C, BAZ1B, BIN2,
BNIP3L, BTBD1, BTG1, BZW1, CALM2, CAP1, CAPNS1, CBLB, CCND2, CCNI, CCR7, CCT3, CD2, CD3G, CD5, CD6, CD81, CDC42, CDC42SE1, CDK2AP2, CFL1, CHD3, CHD4, CHP1, CITED2,
CLPTM1, CMTM6, CNN2, COTL1, CSNK1A1, CYBA, DAZAP2, DNAJA1, DOCK2, DPYSL2, DR1, ECM1, EIF3A, EIF4A1, EIF4EBP2, EIF4G2, EIF5A, EIF6, ELOVL5, ENO1, EPHX1, ESYT1, ETS1, EZR, FAU,
FOXP3, GANAB, GAPDH, GATA3, GET3, GIMAP4, GIMAP6, GIT2, GLCCI1, GM2A, GMFB, GNA13, GNAI2, GPR83, GPSM3, GRK2, H2AC7, H3C10, H3C11, H3C2, H3C3, H3C6, H4C14, HMGA1, HNRNPL,
HNRNPUL1, HSP90AB1, HSPA8, ICOS, IFNAR1, IFT80, IKZF1, IL17RA, IL2RA, IL2RB, IL6ST, ILK, IRF2BP2, ITGA6, ITGAE, ITGAL, ITM2A, ITPKB, KDM5B, KLF2, LAPTM5, LBH, LCK, LCP1, LDHA,
LEF1, LFNG, LGALS1, LRRC8C, LSP1, MBNL3, MCL1, MCRIP1, MDH2, MIR328, MIR598, MKNK2, MOB3A, MORF4L1, MSN, MT-CO2, MTA2, MTMR3, MYH9, MYL12A, NABP2, NFATC3, NHERF1, NOP53, NR4A1,
NUMA1, PABPC1, PDCD4, PEDS1, PFN1, PGLYRP1, PIGQ, PIGT, PIM1, PITPNA, POLDIP3, PPP1CA, PPP1R9B, PPP2CA, PPP6R1, PQBP1, PRELID1, PRKACB, PRKAR1A, PRKCH, PRR14L, PSAP, PSENEN, PSMD8, PTK2B,
PTPRCAP, RAB35, RAB3IP, RAB5C, RAB8B, RAC2, RASA3, RASGRP1, RBM38, RFTN1, RHOA, RHOG, RLN3, RMRP, RPL18, RPL41, RPLP0, RPS11, RPS2, RPS6KA1, RPSA, RRAS2, RRP1, RTF2, S100A10,
S100A11, S1PR1, S1PR4, SATB1, SDCBP, SEC31A, SELENOW, SELL, SELPLG, SEPTIN1, SEPTIN7, SET, SFPQ, SFXN3, SH2D2A, SH3BGRL3, SHISA5, SKI, SLC38A2, SND1, SNRK, SSBP3, SSH2, STAT5A, STIP1,
STK10, STK17B, STK24, SUB1, SURF4, SYNGR2, TAB2, TAGAP, TCF7, TGFB1, TGOLN2, THRAP3, TMBIM6, TMEM123, TMEM229B, TMEM64, TNFRSF1B, TNPO1, TPM4, TPR, TRAM1, TRIB2, TRIO, TRPC4AP, TUBA1B,
TUBA1C, UBA1, UBAP2L, UBC, UBE2D1, UBE2H, UBE2N, UBL5, UBL7, UCK2, UCP2, UGCG, VIM, WDR1, WDR82, YWHAZ, ZBTB7B, ZC3HAV1

Experiment: GATA1 KO MOUSE GSE40273 CREEDSID GENE 1062 DOWN
